# CTB

Organism: Homo sapiens
Source: Enrichr library LINCS L1000 Chem Pert Consensus Sigs
Set type: genes differentially expressed after treatment with a drug or compound
Resource: https://maayanlab.cloud/sigcom-lincs/#/Download

Up-regulated or higher (246):
SLC39A8, APOLD1, TRAP1, KCNJ15, TSPAN8, TAPBP, CDH2, SSPN, NAE1, TFF3, GOLT1B, BUD23, IL7R, CHEK2, SLC2A10, LAGE3, COPS7A, GNG11, AOC1, ITM2A, CYCS, DHCR24, PTPRD, TFF1, BMP6,
GLUL, COX4I1, EMP2, TXN, KCNN4, CTSO, AKR1B1, SERPINA1, IER3, ADIRF, PTDSS1, PTN, SMARCA2, LEPR, ACOX2, CDC42SE1, PLPPR1, HACD3, PSMB10, HAT1, CASP2, NRN1, SSBP1, CBR3, GSTO1,
PIP, GOLGA8A, CFI, SEMA5A, TCN1, KCNE4, MFSD1, DEPTOR, MMP12, CXCL5, BAALC, MAL, FCGBP, POPDC3, SPCS1, HIP1, VLDLR, EPCAM, ESR1, SLC1A1, DHRS2, PIP4K2A, LMCD1, PRDX1, TMPRSS4,
SUMO3, SORD, MMP3, PLEKHJ1, SNRPA1, CXCR4, SPRR3, NT5DC2, AK4, CFLAR, ATP2B1, CYBA, EGR3, ALDOC, TNFAIP3, MLF1, SATB2, CYP2J2, SRPX2, ACAT2, COMT, NAV3, FMO2, MFAP3L, STATH,
ANXA1, PEBP1, FAM171A1, KCNK1, TMEM87A, ARHGAP32, ADI1, LTF, LPXN, KRT5, PLLP, MAMLD1, SCAMP1, S100A7, AKR1C1, RCN1, PDK1, RELB, HSBP1, ANO1, KYNU, SLC25A13, DYNC1I1, DSP, PPIH,
SH2B2, CBFB, RELN, CES1, OXTR, AKR1C2, PMP2, CSPG5, ITGAV, HEY1, HLA-DOB, SQLE, WFDC2, CST7, APRT, SKP1, ABCG2, MRPL3, ALDH5A1, B4GAT1, STC1, HSPA14, CD59, DCUN1D4, FAM107A,
DOK5, LGALS3, SRPRB, NEBL, PPIF, HOMER1, TNFAIP2, SRC, GPM6A, HGF, ICAM3, DEFB1, CLU, TMEM14B, NOLC1, TF, PIR, TUBB, EI24, NUP93, PDZK1, INSIG1, IFRD2, ECI2, SLC39A6,
TFDP1, FOLR1, UPK1B, E2F2, PAICS, FABP7, UBE2E3, DIRAS3, LPL, RGS1, RPP40, GLA, FOSB, RARRES1, S100P, UST, GPX2, PODXL, SPRY2, MAPK13, CHL1, MCCC2, ME1, SCD, TIPARP,
NUDT9, UGT2B28, SLC22A4, BBOX1, CXCL8, BHLHE41, NTRK2, CSTA, CA12, F8, ACKR3, KRT13, DHFR, MYB, TCIM, CST3, SLC27A2, CLDN10, LEFTY1, SET, THBD, TNFRSF11B, CSTB, ALDH3A1, EYA2,
SLC7A11, UCP2, AP1S2, EBP, CYFIP1, ITM2C, ACLY, PLAC8, LSM5, S100B, NQO1, NME4, TEX10, SNRPD3, FDFT1, UCHL1, FERMT1, SLC6A1, POLE3, ID4, AKR1C3

Down-regulated or lower (240):
PXN, TCF7L1, OAS3, PRKCZ, NELL2, CCNG2, IL10RA, NUPR1, CA11, BEX1, TAX1BP3, LPCAT1, DNAJC12, NPIPA1, ANKRD10, NOL11, TNNT1, PTPRC, ADRB2, NPC1, TGFB1, FSTL1, MTCL1, PXDN, RSAD2,
PNMA8A, NXN, FKBP1B, CDA, CDC20, CLGN, SLC7A1, KDM5D, CDC34, MAGEA4, PCP4, CAMK2N1, PHACTR2, RPS4Y1, ICE1, ST6GALNAC5, ASNS, CITED2, PRKAR2B, ADARB1, SLC38A10, TNFSF4, SLC38A1, ATP2B4, MBOAT7,
CAST, PDPK1, RUBCN, MMD, GCG, XCL1, PRKACB, CHGB, GJA1, SYT1, ZNF146, MXRA7, CD40, BMP4, COL6A2, IRS2, NMU, KCNK3, ACTG2, OAS1, GNA11, EML2, TPSAB1, ACADVL, PPL,
ANXA3, TRIB3, GCH1, PON3, GOLM1, PEG10, SP110, ZNF277, SAMD4A, TLK2, ARNT2, CAPRIN2, SST, PDLIM7, CRABP2, PDGFC, GLS, PTGER3, SOS2, PACSIN2, IFI6, ITGAM, GRIA2, NOTCH1, PRSS8,
CCDC92, SOCS1, TRIM22, PJA1, PLAGL1, PTPRE, CSRP1, NEFM, ARHGAP17, ACTN4, CA2, GABBR1, EXT1, NIT1, WASHC4, CLEC16A, CHMP4A, ACTN1, GNS, JPT1, ANXA4, MICAL2, HERC5, NDFIP1, INHBB,
TUBA1A, HOXB2, MGAT2, RIMS3, ZNF589, CDK19, EIF1AY, ARG2, SEL1L, CD2AP, CKB, ACSL1, ID1, MMP2, VAMP1, CHGA, JCHAIN, CHIC2, POLR1D, CHST15, ABCC10, PALLD, FZD2, MAN1C1, MICAL1,
STK39, FLRT3, TCEA1, BRD4, GADD45A, BCAM, LONP1, USP18, NPY, TM7SF2, IRF8, FBXL7, AKAP8L, ISG15, IL11RA, ABAT, PLK2, CPE, DLD, PLXNB2, UGT2B17, TNFRSF21, CDC42EP3, NEFH, PMM2,
PLEKHM1, ROGDI, ATP6V1D, HOPX, TLE4, LGALS1, HOXB6, MBNL2, ITGA3, RRAGC, DLC1, RCOR1, DAPK1, CYFIP2, DDIT3, HSPA13, TPSB2, PLIN2, F13A1, MX1, L1CAM, TIAM1, GTF3C1, DNAJA3, NBEA,
NLRP2, EXOC7, IRF9, IRF7, BST2, HEBP1, CILP, LMO3, SOWAHC, TENT4A, IFIT3, CCNB2, RNF6, DNAJB2, TUFT1, DNM1L, KLK5, NFE2L1, DDX60, SNAP25, ENC1, IFIT1, HERC6, RGS2, SMAD1,
NPLOC4, P3H2, RTN2, SEC23A, PLXNC1, UBE2Q1, SEZ6L2, VCL, DAAM1, SIRT3, PTGER4, CYBC1, CXCL13, APLP1, RHOD
